# ERO1A

Organism: Homo sapiens
Source: CM4AI KOLF21J CRISPRi Gene Perturbation Atlas, Harmonizome

Up-regulated genes (186):
CXCR5, CXCL14, SYTL4, CST7, ZDHHC8, B3GALNT1, SCN11A, DERL2, RNF227, SIGLEC1, C11orf87, AVP, GBP4, SPINT3, REX1BD, GLYAT, GK3, ABCC9, TNNT3, TNIP3, P2RY6, CYS1, PTGFR, DHRS9, KCNS2,
RWDD2B, ARSI, UBL5, FGF9, TESPA1, ACE2, CLEC4D, F13B, FGD2, MAGED4B, DUSP10, MTMR11, VEZT, HRH4, MINDY4B, SOSTDC1, GSDMC, PMCH, C2CD2L, DGAT2L6, SHE, SAA2, SMG1, NLRX1, GALP,
EZHIP, PROSER2, APOL1, GRIN3A, CFAP276, GSTM5, LDHC, PLEKHG7, RRM1, ITK, NPIPA8, NNMT, UGT2A1, OR5A1, BEAN1, BTC, MAP1LC3C, COX7B2, GJD4, LPA, GCNT3, IFI16, GPR75, PGC, IFIT2,
RTN4RL1, ZC3H18, ZNF671, IL22RA1, PKLR, SULT6B1, CCDC198, CDKN2A, NMUR2, SFN, CTLA4, B3GNT8, DNAJC5G, APBB2, ABCC11, GABRE, GJB5, TMEM86B, RNF222, ENOX2, PIK3C2G, OR56B1, APOF, PCDH8, WFDC1,
TACSTD2, LURAP1L, ADAR, PI4K2B, TEX55, CYP4F12, FUT1, PADI1, SLC16A6, ASB9, HOMER2, OR9Q1, WASHC3, MROH5, PRR29, TMEM212, FGF10, SIX2, SLC9A3, OR51L1, SPINK4, WDR89, NR0B1, COX16, ROPN1L,
F2, SERPINC1, PCDHB1, EFCAB3, HTR4, PLEKHO2, DUSP13B, MROH2A, ATP1A2, THAP4, C1QTNF9B, PRR15L, MORC1, PJVK, TMEM88, NPIPA2, AWAT1, DES, HCRT, ELF4, CYP2A13, PPP2R1B, EID2, OSBP, BPIFC,
GOLGA6L4, PKD2, HAVCR2, KDSR, CRHR1, ROM1, C3AR1, SPINT4, ANAPC5, GAD1, KCNA7, CYP2E1, LRRD1, CCNB1IP1, COQ3, ANKRD37, LPIN1, OR10A4, NPIPA9, XKR3, PRM1, RGS4, TEX38, UGT1A10, BARX2,
LYZ, NPR3, CD5L, REELD1, MGAT4D, GPR17, OR52N2, PTGIR, PBOV1, ABCA10, MPC1L
